Gene list: Genes Changed In Cerebellum Of Dox Treated FRDAkd Vs WT Mice At 16 Wk GSE98790
Species: Mus musculus
Database: Enrichr library HDSigDB Mouse 2021
Study: GSE98790
Set type: gene signatures collected for Huntington's disease research
Resource: https://www.hdinhd.org/

Genes (44):
- Fam234a (family with sequence similarity 234, member A)
- Timmdc1 (translocase of inner mitochondrial membrane domain containing 1)
- Igfbp5 (insulin-like growth factor binding protein 5)
- Lrp11 (low density lipoprotein receptor-related protein 11)
- Fxn (frataxin)
- Rbm3 (RNA binding motif (RNP1, RRM) protein 3)
- Rarb (retinoic acid receptor, beta)
- Cabp2 (calcium binding protein 2)
- Mapk12 (mitogen-activated protein kinase 12)
- Fmod (fibromodulin)
- Laptm5 (lysosomal-associated protein transmembrane 5)
- Snx4 (sorting nexin 4)
- Unc13d (unc-13 homolog D)
- Mkks (McKusick-Kaufman syndrome)
- Pfkl (phosphofructokinase, liver, B-type)
- Cyb5r3 (cytochrome b5 reductase 3)
- Coa5 (cytochrome C oxidase assembly factor 5)
- Cpsf4l (cleavage and polyadenylation specific factor 4-like)
- Abhd5 (abhydrolase domain containing 5)
- Aloxe3 (arachidonate lipoxygenase 3)
- Cyp7b1 (cytochrome P450, family 7, subfamily b, polypeptide 1)
- Aif1 (allograft inflammatory factor 1)
- Slc38a5 (solute carrier family 38, member 5)
- Ggact (gamma-glutamylamine cyclotransferase)
- Col23a1 (collagen, type XXIII, alpha 1)
- Ccdc117 (coiled-coil domain containing 117)
- Mreg (melanoregulin)
- Tpp2 (tripeptidyl peptidase II)
- Dpp3 (dipeptidylpeptidase 3)
- Fxyd6 (FXYD domain-containing ion transport regulator 6)
- Casp1 (caspase 1)
- Adgrl3 (adhesion G protein-coupled receptor L3)
- Lypd6 (LY6/PLAUR domain containing 6)
- Xbp1 (X-box binding protein 1)
- Aldh1l1 (aldehyde dehydrogenase 1 family, member L1)
- Slc25a15 (solute carrier family 25 (mitochondrial carrier ornithine transporter), member 15)
- Tnc (tenascin C)
- Bpnt2 (3'(2'), 5'-bisphosphate nucleotidase 2)
- Rprml (reprimo-like)
- Olfml1 (olfactomedin-like 1)
- Dcaf7 (DDB1 and CUL4 associated factor 7)
- Fam76a (family with sequence similarity 76, member A)
- Ulk2 (unc-51 like kinase 2)
- Rab31 (RAB31, member RAS oncogene family)
